Gene list: Galnt14-Depleted Galnt14 Lm2 Par GSE72111 2
Species: Homo sapiens
Database: Enrichr library RNAseq Automatic GEO Signatures Human
Study: GSE72111
Set type: genes differentially expressed between conditions of a GEO RNA-seq study

Up-regulated or higher (249):
PTDSS1, IGF2BP2, C2CD5, DYNC1H1, CELF2, GFPT2, MDM2, MAP7D3, NOLC1, PPIF, SELENOS, TM4SF1, SPARC, DDX21, NT5E, AHNAK2, RBM8A, RAB30, RAN, ABHD5, IREB2, IDS, LCP1, ZFAND1, AKAP12,
CRYBG1, DUSP5, LAPTM5, RAB3IP, NOP2, SPRY4, JMJD1C, DUSP1, FHL1, SLC38A2, KARS1, NACA, ABCE1, KRT81, PLAU, ANXA5, NGRN, GARS1, CELSR1, CD63, YOD1, CYB5B, CASP4, VPS13B, COL1A1,
UTP4, CYLD, FDPS, MORF4L1, CLTB, VIM, MCTP1, P3H2, MARS1, WWTR1, GLRX, RIMKLB, ETV1, NECTIN1, AARS1, MSI2, SNRPA1, NIBAN1, MRPS35, NTN4, E2F7, TUBB4B, RHNO1, ABL2, H3-3B,
RPS2, VDAC2, SYNE1, AP1G1, PNMA2, ZNF185, TUBA1B, CBX5, SLCO1B3, EP400, PFKM, STRAP, NQO1, EIF2S1, EPB41L4B, PTTG1IP, PPFIBP1, ERGIC2, BTF3, APBB1IP, EGFR, YBX3, MSMO1, UBAP2L, VCL,
DSG2, ROBO1, COL6A1, NEDD4, CCN1, NUDT21, DCAF13, FLRT2, LRRC8C, EMP1, MERTK, MT2A, HMGCS1, MCL1, SDCBP, AZIN1, RAP1B, PNP, SF3B3, TMBIM6, LPAR1, STOM, SLC38A1, INSYN2B, SNAPC1,
CD59, CFH, PAIP2, POLR2A, PAG1, SERPINE2, SARS1, PLEC, ABHD2, FERMT2, DBNDD2, TFRC, HMGA2, DUXAP9, RPS26, UBASH3B, ANXA1, SHMT2, CRACR2A, ARHGEF28, ESAM, PCBP2, XPOT, NCEH1, CDK4,
MGLL, BCAR1, BCAT1, ADGRG1, FSCN1, ARHGDIB, RFWD3, IDI1, MARCHF4, FANCI, BMI1, PRR13, SRGAP1, GAPDH, IGFBP4, MGST1, EREG, MT1X, WARS1, WNT7B, MLKL, THAP12, PEA15, HSPA9, CD9,
LAMC2, PA2G4, PYGB, PLOD2, G0S2, CORO1C, SYNE3, ATF4, DBN1, OGT, STC1, IQGAP1, TFAM, GLIPR1, ODC1, FXYD5, LDHB, GJA1, MRPS11, AMIGO2, ANK2, FABP5, PRDM8, CCN2, CCT2,
PSMD7, RASSF8, RECQL, ANKRD1, SLC16A7, CHML, SEMA7A, PLXNA2, TMSB4X, PARP8, COTL1, HNRNPA1, PRC1, RBMS2, SQSTM1, SLC4A7, HNRNPH3, MT1E, HBEGF, BCAR3, ELL2, ADRB2, SLC6A6, ADM, KLHL42,
TPI1, CSGALNACT2, SLC25A32, UBE2G2, NIP7, FGF5, AEN, MEF2A, MYOF, PNN, USP15, STAT6, IL18, WFS1, SRGN, SLC7A11, POLG, NPM1, ZNF592, SLC7A6, CEBPG, GPRC5A, HK1, CAPN2

Down-regulated or lower (250):
ACTN4, ADAM10, ADAMTS12, ADAMTS15, ADD1, ADD3, ADGRF5, AFAP1, AFAP1L2, AFDN, AGPAT1, AGPAT3, AK4, AKT1, ANLN, AP1S2, ARHGAP32, ARHGAP35, ARHGEF12, ARNT2, ATP10D, ATP11A, BAZ1B, BIN1, BIRC3,
BMP4, BMPR2, BUB1, C11orf24, C6orf62, CALD1, CALR, CALU, CASK, CAV1, CAV2, CAVIN2, CD2AP, CD74, CD82, CD99, CDC50A, CDK16, CKAP4, CLIP4, CMTR1, COL12A1, COL5A1, CPD, CPOX,
CREB3L2, CREG1, CTDSPL, CTSD, CTSZ, CYBRD1, CYP1B1, DAAM1, DAB2IP, DDR1, DEK, DKK1, DOP1B, EDIL3, EFEMP1, EIF2S3, ENDOD1, ENPP1, ERCC6, FAM114A1, FAM3C, FLOT1, FN1, FOSL2, FOXP4,
FSTL1, FZD7, GALNT14, GLS, GLUL, GPD2, GSN, GSTP1, GULP1, H2AZ2, HEG1, HIPK2, HLA-A, HLA-B, HLA-C, HLA-E, HMGN2, HPCAL1, HS3ST3B1, HSP90B1, HSPA5, HSPG2, HTRA1, HUWE1, ICAM1,
IGFBP7, IL6ST, ITGA6, JAK1, KDELR1, KIF4A, KLHDC3, KRT19, L1CAM, LGR4, LIMK1, LITAF, LMAN1, LOX, LPIN2, LRIG1, LRRC61, LRRK1, MACF1, MAP4K4, MAPK14, MATN2, MBNL2, MBP, MCM3,
MED14, MELTF, MICAL2, MLEC, MMP24OS, MORC4, MSH6, MT-CO2, MTCL2, MTPN, MTUS1, MYADM, MYH10, MYL12A, MYL12B, MYL9, MYLK, MYO18A, MYO6, NDC80, NEDD9, NFE2L3, NHSL3, NIBAN2, NNT,
NONO, NPC2, NUAK1, NUCB2, NUP205, OPHN1, OSBPL3, P3H1, P4HB, PALLD, PARD6B, PCYOX1, PDE4DIP, PDIA3, PDIA4, PDIA6, PEX6, PHC2, PHF10, PLP2, PMEPA1, PPME1, PPP2R1A, PPP2R5D, PPP4R1,
PRNP, PTMA, PTP4A1, PTPRJ, PTPRM, RAB11FIP5, RALBP1, RBBP4, RCN1, ROR1, RRBP1, RRM2, S100A4, SEH1L, SELENON, SERINC2, SERPINB6, SERPINB9, SH3BGRL3, SHROOM3, SIPA1L1, SLC25A6, SLC2A1, SLC44A1, SLC7A5,
SMCHD1, SND1, SOD1, SPTBN1, SREBF1, SRF, SRPK1, STK38, STMN1, STS, SUMF2, TACSTD2, TAGLN2, TAP1, TAPBP, TCAF1, THBS1, TIMP1, TIMP3, TINAGL1, TMEM123, TNFAIP2, TRAM2, TRIB2, TRIM24,
TTC3, TUBB, TWSG1, TXNDC5, TXNIP, TXNRD1, TYMS, UBA1, UBE2H, UCP2, USP14, USP9X, VAMP8, VANGL1, VAPA, WDR1, WDTC1, WWC1, WWC3, YES1, YPEL5, YWHAQ, YWHAZ, ZBTB38, ZBTB44
